Gene set: Cefozopran
Species: Homo sapiens
Database: Enrichr library LINCS L1000 Chem Pert Consensus Sigs
Set type: genes differentially expressed after treatment with a drug or compound
Resource: https://maayanlab.cloud/sigcom-lincs/#/Download

Up-regulated or higher (249):
ACKR3, ACTA2, ADAM28, ADH5, ADIRF, ALCAM, ALDH18A1, AMIGO2, ANO1, ANXA5, AP3S1, APBB2, APLP2, ARCN1, ARMC1, ARMCX2, ASPN, ATG3, ATP10D, ATXN1, AZU1, B3GALNT1, BAD, BBX, BCL11A,
BEX1, BGN, BMP4, BTG1, CA2, CAVIN3, CD302, CD36, CD44, CDC20, CEBPD, CFAP20, CFD, CFH, CHGB, CITED2, CKS1B, CKS2, CLC, CLEC11A, CLU, CPE, CRABP1, CREB1, CSF2RB,
CSRP2, CST3, CSTA, CTSC, CTSG, CXADR, CXCL12, DACT1, DCXR, DEFB1, DEPP1, DKK1, DNM1L, DPYSL2, DPYSL3, DRC9, DSTN, DUT, EAPP, ECM2, EFHC1, EFHD1, EIF2S3, EIF5A, ELANE,
ENPP2, EPCAM, EREG, ERLIN1, ERMP1, FABP4, FAM3C, FKBP1B, FNDC3B, FUT9, G3BP1, GABRP, GALNT3, GAS1, GATM, GINS1, GINS4, GLUL, GNS, GPX3, GRAMD2B, GSTA1, GULP1, HACD2, HAPLN1,
HBB, HELLS, HHEX, HLA-B, HLA-DRA, HMGA1, HMGB2, HMGB3, HNMT, HNRNPF, HOMER3, HOXB2, ID1, ID3, IDE, IFI27, IGFBP2, IRAK3, JAM2, JPT1, KCTD12, KRT19, KRT23, KRT5, KRT7,
LAIR1, LAMP5, LDB2, LEPR, LIMA1, LMO4, LSM5, LY75, LY96, LYPLA1, LYZ, MAB21L1, MAOB, MAP7, MAPK13, MARCKS, MAT2B, MCM4, MEIS1, MGP, MKKS, MNDA, MPO, MRPL12, MRPS16,
MRPS28, MS4A3, MS4A4A, MSMB, MT1G, MT1X, MUC5AC, MYB, MYOF, NAP1L3, NDFIP1, NDN, NDP, NPTN, NPY1R, NREP, OAT, PAM, PAPSS1, PBX3, PCK1, PCLAF, PCNA, PDGFRL, PEG3,
PHACTR2, PIM1, PKIA, PLOD2, PLS3, PPA1, PRNP, PROM1, PRTN3, PSCA, PTHLH, PTPRN2, PUF60, RAB25, RAB2A, RAB4A, RAP1GAP2, RGS4, RNASE2, RNASE3, RNF130, RPS5, RUNX1, S100A8, SCG2,
SCG3, SCGB2A1, SCPEP1, SDC2, SELENOT, SFRP4, SH3BP4, SH3YL1, SHOC2, SIRPA, SLC15A2, SLC38A2, SLC43A3, SLC75A1, SMARCA2, SNAP25, SNTB1, SOX9, SPIN1, SPINT2, SRSF1, SSR1, SST, STAR, STMN2,
SULF1, TACSTD2, TAGLN2, TAGLN3, TF, TFRC, THAP11, THBS2, TLR4, TMEM14A, TMEM70, TMPRSS3, TMSB15A, TNFAIP8, TPBG, TRAM1, TRIM22, TRMT112, TSPAN5, TUBA1A, VOPP1, VSNL1, ZNF652, ZWINT

Down-regulated or lower (245):
ABCC4, ABHD4, ADGRE5, ADORA2B, AGR2, AKR7A2, ALDH1A2, ALDH1A3, ALOX5, ALX1, AOC1, ARG2, ASS1, ATF3, ATP10B, BCAM, BIN1, BIRC3, C3, CACNA2D2, CAPN1, CAPN3, CASP10, CCDC86, CCL20,
CCL4, CCL5, CD177, CD2, CD3D, CD3G, CD52, CD55, CD8A, CD96, CDC14B, CDH17, CDH19, CDKN2A, CEACAM1, CEACAM6, CEACAM7, CHI3L1, CIAO3, CLCA1, CLDN4, CLIC5, COCH, CPB1, CRISPLD2,
CSGALNACT1, CST7, CUX1, CXCL1, CXCL2, CXCL3, CXCL8, DCT, DEFA5, DEFA6, DEGS1, DES, DHRS2, DLD, DMBT1, DNAJB2, DUOX2, EDEM1, EEIG1, EIF5B, ELOB, EMP3, EPHB2, EPHX2, ERBB3,
ERBB4, FABP1, FAM171A1, FBN2, FLNC, FTH1, FUCA1, FYB1, GAS7, GDF15, GMPR, GNG7, GPA33, GPR171, GPRC5A, GTF2IRD1, GZMA, GZMH, HMBOX1, HMG20B, HMGCS1, HOMER2, HOXD1, HPCAL1, HPSE,
HSDL2, HSPA2, HSPG2, IGFBP4, IL18RAP, IL32, IL7R, IPO13, ITGA3, ITGB3, ITK, ITM2A, ITM2C, ITPR3, JAM3, JCHAIN, JUND, JUP, KLRB1, KLRK1, KRT20, LAMB1, LCK, LCN2, LEF1,
LIF, LPAR6, LRP4, LTB, MAL, MALL, MAMLD1, MAST2, ME1, METTL1, MFSD12, MLPH, MLXIP, MMP1, MRPS2, MUC1, MUC2, MYL5, MYO6, NAMPT, NBL1, NDNF, NELL2, NPAS2, NPTX2,
NR0B1, NRIP3, NVL, OLFM4, PACSIN2, PACSIN3, PAEP, PDE9A, PDPK1, PDZK1IP1, PGGHG, PI3, PIEZO1, PKIG, PLA1A, PLAT, PLEKHA5, PLEKHM1, PLIN2, PMEL, PNKP, PPARG, PRAME, PRKCB, PRKCH,
PRUNE2, PTGES, PTGS2, PTP4A3, PTPRD, PTX3, QPCT, RCAN1, RCBTB2, REG1B, REG3A, RELB, RETREG1, RGS1, RGS10, RHBDF1, RHOB, RHOC, RNF144A, S100A2, SATB2, SCUBE2, SEC62, SEMA3B, SERPINB9,
SFN, SKI, SLC1A1, SLC26A3, SLC7A11, SLC7A8, SMOX, SPINK4, SPRY2, SRC, SSBP2, SSX1, ST3GAL6, STAP2, STAT4, STUB1, SVIL, SYNE1, SYNJ2, TAOK3, TBL1X, TFF1, TFF3, TFPI2, TGFB1I1,
TGFBI, TGFBR3, TGM2, TIMM9, TIMP3, TKTL1, TMEM158, TRIM44, TSC2, TWIST1, TYRP1, UBR4, UGT2B17, USP7, VAMP3, VEGFA, VPS37B, WT1, ZAP70, ZMYND8
